Set: Androsterone
Species: Homo sapiens
Database: Enrichr library LINCS L1000 Chem Pert Consensus Sigs
Set type: genes differentially expressed after treatment with a drug or compound
Resource: https://maayanlab.cloud/sigcom-lincs/#/Download

Up-regulated or higher (242):
MRPL15, LAP3, FAM234B, ZMYM2, TMEM176A, IFIT1, PAK1, PSMD4, ESR1, PLXND1, MSN, MT2A, LMO3, DLC1, C1QA, IGHMBP2, PDGFC, HSPA8, MX1, PHACTR2, CTNNAL1, ST3GAL5, MS4A4A, FSTL1, ADAMTS5,
HEY2, STXBP2, SLC16A1, NAV2, SCGB1D2, DNAJA3, CXCL2, MAP4K4, RAP2B, GPRC5B, THY1, CRABP2, CPVL, RBM34, IGF1, PLAAT3, CILP, UBR4, SYNE2, IFI27, IFITM1, LAMC2, RFTN1, CDH5, NID1,
ERG, SLC24A3, RGCC, PDZD2, GSTP1, TRIM22, GABRP, ACTA1, STC2, MYO6, BMP4, ACSM3, PDGFRL, NPY1R, PUM3, C2CD5, CADM1, ANXA1, MLLT3, GDF3, IGFBP4, LIN28A, MMP10, JADE3, DRAM1,
TFRC, CAV2, CTSC, TPSAB1, GABRE, PCSK5, IFITM2, GRIA2, CD53, KPNA3, RPS5, HCLS1, ALOX15B, CCL2, IFI44L, CDV3, CLDN1, GNAQ, ACKR3, FNDC3B, IL32, PTPRE, AGRN, RRP12, TFPI,
AHNAK2, CDKN2C, SIGLEC1, RASSF2, LYPLA1, IFI6, CD163, ALDH18A1, CDC20, RAB38, NLRP2, LOXL2, CPB1, NCK1, MCTP1, C1QB, MSLN, SERPINB9, KPNA2, G3BP1, CD209, ADGRG2, BIRC2, CTSE, L1TD1,
EIF4G2, MYBPC1, KDM5D, SLC47A1, CTSG, TNNC1, CD93, EFEMP1, ADI1, SACS, TRIB3, MMP7, PHKA2, ISG15, MPO, SAMSN1, NANOG, ACTB, MMP1, PSMD10, TPSB2, NMI, SUB1, PFN1, KCNJ2,
CDCA4, EIF1AY, CXCL10, VTCN1, MFAP2, PDGFD, VWF, MGLL, IGF2BP3, PTPN13, HPGD, ATP8A1, TCEA1, THBS1, PDE4A, HLA-DRA, DUSP5, PALMD, MDN1, OXTR, TMEM164, FAS, ERLIN1, ZFAND5, TTC28,
DAPK1, CA2, NPR3, PECR, CD55, RPS4Y1, RTN2, SRGN, GATA3, TNNT1, MICU2, GATM, CCL4, CFI, MPZL2, CPA3, CAV1, CCL8, PRKCH, AK4, GJA1, DKC1, SLCO1B3, TMEM176B, HELLS,
AHR, AKR1C3, CYP27A1, NRCAM, AMOTL2, PRG2, CLEC2B, FZD10, CCDC92, ANOS1, FAT4, UFM1, WDTC1, NFIB, HLA-B, SERPINA1, ERAP2, KIF20A, CHEK2, MXRA5, CFH, IFI44, STAB1, CRYBG1, G0S2,
CXCL14, NOVA1, FSCN1, RPIA, SCGB2A2, SLC29A1, PRKCQ, PLEKHA1, GBP1, PCCB, F13A1, FABP7, ARHGDIB, PPP1R1A, DYSF, ICAM2, ITM2A

Down-regulated or lower (246):
NFKB2, LITAF, PDGFRA, PSMF1, AP1G2, MELK, KLK2, FGFR3, CRISPLD2, ZDHHC11, NBL1, AUTS2, PPID, ORMDL2, SDC2, MLXIP, EIF5, PLP1, LTB, BAG1, PSCA, PACSIN2, KHNYN, CXCL8, BCL11A,
ALDH1A3, DHRS7, MAGI2, PFKP, NME4, SVIL, GPM6B, SHC1, PCK1, PCP4, TOX3, MSMB, IGFBP2, NKX3-1, TNFAIP3, PPP2CB, TPD52, SH3BP4, HACD1, KRT19, ABAT, PAX5, MUC4, CTDSPL, VIPR1,
CEMIP, CD72, PRKCZ, CCL19, SNCA, C2CD2, SOX4, EMP2, KRT81, TSC22D1, FXYD6, AZGP1, IKBKE, JPT2, MLF1, CCR2, MLPH, CRELD2, PTN, TIMM22, STK39, HEXB, TCTA, NUSAP1, FABP6,
ARPC1B, MMP8, DSP, TSPAN31, CHKB, POU2AF1, ABHD11, TRIB2, TCN1, ASCL1, LCN2, PGAM1, CLCN3, FOXC1, CLGN, ADIRF, CDKN1B, TJP1, ATP6V0E2, CDC42SE1, CALB1, CANX, PRELP, ITM2C, PITX1,
TCL1A, RBM3, ZNF274, TSPAN8, C7, RELN, ZMYND8, CHST2, TIAM1, BPIFA1, CSTB, FABP1, CLCA2, SNAI2, CSTA, MAMLD1, DHCR24, RBP4, P4HTM, CCN2, PLA2G2A, FAIM, BCHE, TFF1, ME2,
NADK, TMEM255A, SERPINI1, CSGALNACT1, MSRA, S100P, RHOB, TFF3, NAAA, ADAT1, ALDH2, AGR2, ID4, TMEM50B, IFT25, KLK3, ISG20, PLP2, AQP3, LAPTM4B, TXNDC15, CAPN2, SEL1L3, AKAP12, ETS1,
SCGB1A1, SCG5, NPY, KCTD12, NDRG1, RTN1, GPD1L, CD19, METRN, EPCAM, DHRS2, XYLT1, SLC44A4, BTG2, CCDC86, COBL, INSM1, DDHD2, IGF1R, DPYSL3, CAPG, ALOX5, S100A7, CES2, EYA1,
TMT1A, GRN, ANP32A, BEX3, SLC3A1, NUPR1, CD79A, CNOT6, LYRM4, STK26, ABCC4, CAMK2N1, TMPRSS2, SMC1A, SDF2L1, SPATA20, UPK1B, GOLGA8A, TSPYL5, ATP2A3, SLPI, WFDC2, CFAP298, CASP10, S100A2,
MAGEA3, NSG1, MXRA7, ANK3, CAST, DEFA5, ARG2, S100A9, TENT5A, TSPAN1, ETS2, PENK, SCNN1A, RIPK4, CETN2, PPP3CA, DNAJC15, CRYM, TDP2, NSMF, COL6A1, TARP, DMTF1, CD9, PIH1D1,
NR3C1, OLFM4, ATP10B, F5, CYTIP, STEAP1, LPXN, CTBP2, SERPINF1, RIPOR2, BAALC, TBC1D16, DMBT1, PCDH9, SLC2A5, MARCKS, CIB1, HYAL1, DCK, TIMP3, AKAP8L
